Organism: Homo sapiens
Source: Harmonizome dataset Tahoe Therapeutics Tahoe 100M Perturbation Atlas
Set type: drug perturbation
Association: gene-drug perturbation associations by differential expression of gene following drug perturbation
Measurement: gene expression by RNA-seq

Increased expression (100):
- TXNIP (thioredoxin interacting protein)
- SAMD4A (sterile alpha motif domain containing 4A)
- EXT1 (exostosin glycosyltransferase 1)
- NEDD4L (NEDD4 like E3 ubiquitin protein ligase)
- INTS6 (integrator complex subunit 6)
- GULP1 (GULP PTB domain containing engulfment adaptor 1)
- SQSTM1 (sequestosome 1)
- KLF6 (KLF transcription factor 6)
- HIVEP2 (HIVEP zinc finger 2)
- BIRC3 (baculoviral IAP repeat containing 3)
- FOXO3 (forkhead box O3)
- LPP (LIM domain containing preferred translocation partner in lipoma)
- TIPARP (TCDD inducible poly(ADP-ribose) polymerase)
- SOX4 (SRY-box transcription factor 4)
- MDM2 (MDM2 proto-oncogene)
- EZR (ezrin)
- PLCB1 (phospholipase C beta 1)
- HNRNPA2B1 (heterogeneous nuclear ribonucleoprotein A2/B1)
- KLF10 (KLF transcription factor 10)
- DDX5 (DEAD-box helicase 5)
- H1-0 (H1.0 linker histone)
- TRPS1 (transcriptional repressor GATA binding 1)
- TSC22D1 (TSC22 domain family member 1)
- SPTAN1 (spectrin alpha, non-erythrocytic 1)
- ZBTB20 (zinc finger and BTB domain containing 20)
- JUN (Jun proto-oncogene, AP-1 transcription factor subunit)
- ATF4 (activating transcription factor 4)
- MYOF (myoferlin)
- PPARGC1A (PPARG coactivator 1 alpha)
- NABP1 (nucleic acid binding protein 1)
- BACH2 (BACH transcriptional regulator 2)
- IRF2BP2 (interferon regulatory factor 2 binding protein 2)
- ARID1B (AT-rich interaction domain 1B)
- PCNX2 (pecanex 2)
- DDX60 (DExD/H-box helicase 60)
- DST (dystonin)
- TPT1 (tumor protein, translationally-controlled 1)
- KLF5 (KLF transcription factor 5)
- RUNX1 (RUNX family transcription factor 1)
- RESF1 (retroelement silencing factor 1)
- CCND1 (cyclin D1)
- RASEF (RAS and EF-hand domain containing)
- PPP1R9A (protein phosphatase 1 regulatory subunit 9A)
- ABTB2 (ankyrin repeat and BTB domain containing 2)
- HNRNPU (heterogeneous nuclear ribonucleoprotein U)
- H3-3B (H3.3 histone B)
- PLK2 (polo like kinase 2)
- RIGI (RNA sensor RIG-I)
- BMAL2 (basic helix-loop-helix ARNT like 2)
- CD55 (CD55 molecule (Cromer blood group))
- OGA (O-GlcNAcase)
- KRT18 (keratin 18)
- LMNA (lamin A/C)
- GADD45A (growth arrest and DNA damage inducible alpha)
- BAZ2B (bromodomain adjacent to zinc finger domain 2B)
- ASCC3 (activating signal cointegrator 1 complex subunit 3)
- ADGRV1 (adhesion G protein-coupled receptor V1)
- TEAD1 (TEA domain transcription factor 1)
- REV3L (REV3 like, DNA directed polymerase zeta catalytic subunit)
- HOMER1 (homer scaffold protein 1)
- ERRFI1 (ERBB receptor feedback inhibitor 1)
- PRPF40A (pre-mRNA processing factor 40A)
- RPL35A (ribosomal protein L35a)
- SMARCA2 (SWI/SNF related BAF chromatin remodeling complex subunit ATPase 2)
- ZSWIM6 (zinc finger SWIM-type containing 6)
- GRB10 (growth factor receptor bound protein 10)
- DSPP (dentin sialophosphoprotein)
- ARRDC4 (arrestin domain containing 4)
- SHTN1 (shootin 1)
- BRD2 (bromodomain containing 2)
- RSL1D1 (ribosomal L1 domain containing 1)
- SFPQ (splicing factor proline and glutamine rich)
- ADM (adrenomedullin)
- RALGAPA1 (Ral GTPase activating protein catalytic subunit alpha 1)
- TRIO (trio Rho guanine nucleotide exchange factor)
- DAAM1 (dishevelled associated activator of morphogenesis 1)
- SATB2 (SATB homeobox 2)
- ROCK2 (Rho associated coiled-coil containing protein kinase 2)
- SRGAP1 (SLIT-ROBO Rho GTPase activating protein 1)
- NHS (NHS actin remodeling regulator)
- RPL9 (ribosomal protein L9)
- BHLHE40 (basic helix-loop-helix family member e40)
- RYBP (RING1 and YY1 binding protein)
- KITLG (KIT ligand)
- DNAH14 (dynein axonemal heavy chain 14)
- BTG1 (BTG anti-proliferation factor 1)
- ZNF638 (zinc finger protein 638)
- DNAJB14 (DnaJ heat shock protein family (Hsp40) member B14)
- PMAIP1 (phorbol-12-myristate-13-acetate-induced protein 1)
- FER (FER tyrosine kinase)
- RPS27L (ribosomal protein S27 like)
- CAMKMT (calmodulin-lysine N-methyltransferase)
- PNRC1 (proline rich nuclear receptor coactivator 1)
- LAMA4 (laminin subunit alpha 4)
- SON (SON DNA and RNA binding protein)
- KIAA1217 (KIAA1217)
- NRIP1 (nuclear receptor interacting protein 1)
- SERTAD2 (SERTA domain containing 2)
- AHNAK (AHNAK nucleoprotein)
- CRIM1 (cysteine rich transmembrane BMP regulator 1)

Decreased expression (100):
HSP90B1, PPP1R15A, HSPA5, GAPDH, FAT1, GMDS, PTMA, CEMIP, SLC12A2, SLC7A11, ATP1B1, MUC6, IFIH1, IFIT2, NPSR1, GFPT1, PABPC1, TNS4, GOLGA4, CADPS, HSP90AB1, FLNB, MYO1E, PRELID2, FBXW7,
MLEC, RNF145, PIGR, ANTXR2, SPTBN1, TRIM2, ZFAND3, RBPJ, CD46, PPARG, FTH1, IARS1, MUC5AC, HSPD1, NDRG1, ANKRD11, ANKRD17, NFKBIA, SLCO1B3, LOC112694756, ITGA6, VMP1, NALF1, EPS8, BTBD9,
AGAP1, CCNY, PKP2, PTPRR, COG5, MBNL2, SETD5, CLTC, P4HB, PATJ, GREB1L, ESRP1, RNF43, PRSS3, BCAT1, AP3B1, ACTN4, PKM, PDIA3, HDLBP, ITGB1, FNDC3B, NCOR1, UBE2H, SCD,
MGAT5, ESYT2, EGR1, LRBA, PDLIM5, RBM39, FHIP1A, BAIAP2L1, TPD52, MMAB, SEL1L, ARHGAP32, TTC3, LRCH1, GARS1, CANX, MAP4, CDK13, CASK, SLC2A1, HSP90AA1, ABHD2, SEC24D, PTPRB, POF1B

Gene set: Homoharringtonine_LS 180
Homoharringtonine perturbation in LS 180 cell line (Tahoe Therapeutics)
